Gene set: Hexylresorcinol_A-427
Species: Homo sapiens
Database: Harmonizome dataset Tahoe Therapeutics Tahoe 100M Perturbation Atlas
Description: Hexylresorcinol perturbation in A-427 cell line (Tahoe Therapeutics)
Set type: drug perturbation
Association: gene-drug perturbation associations by differential expression of gene following drug perturbation
Measurement: gene expression by RNA-seq

Increased expression (100):
PDE4D TMEM41B MMP12 SMURF2 JMJD1C VIM ALDH1A1 RTN4 SCD AHNAK NR5A2 STARD4 SLC2A3 NLGN1 VMP1 TM4SF1 UAP1 TXNRD1 CRIM1 PDE4B EDARADD EIF4B XPO1 ANKRD12 SEMA3A
KIF18B RERE KPNB1 ANKRD28 RABGAP1L SRGAP1 CUBN EGLN1 DCBLD2 AGAP1 SPATS2 MKI67 SESN2 MAP1B CDK17 PCDH7 CCN2 KHDRBS1 MYL12A SBF2 MYL12B ANXA1 NCAPD2 YEATS2 DLGAP1
USP34 PHLDA1 PGK1 TNPO1 EZR PITPNC1 MTAP YBX3 SLC38A2 NDUFV2 BIRC2 ADAM17 AKAP12 YAP1 GRB2 APBB2 BMPR2 TRIO ITGBL1 TNFRSF10B DST NHSL1 S100A6 FOSL1 AFG3L2
SPIRE1 ZFAND6 FHIT SPRED2 EIF4G3 GJA1 FAM110C MAP4 CMIP PRKCI ETV5 SMCHD1 DENND5B SMURF1 IMMP2L PTMS ZFP64 NEBL SS18 TFPI KLF6 NUP58 MTHFD2 ANK2 ARL5B

Decreased expression (100):
- GAPDH (glyceraldehyde-3-phosphate dehydrogenase)
- HSP90AA1 (heat shock protein 90 alpha family class A member 1)
- HSP90AB1 (heat shock protein 90 alpha family class B member 1)
- HMGA2 (high mobility group AT-hook 2)
- ROBO2 (roundabout guidance receptor 2)
- INTS6 (integrator complex subunit 6)
- TMSB10 (thymosin beta 10)
- PTMA (prothymosin alpha)
- PPP6R3 (protein phosphatase 6 regulatory subunit 3)
- HSP90B1 (heat shock protein 90 beta family member 1)
- ZSWIM6 (zinc finger SWIM-type containing 6)
- HSPD1 (heat shock protein family D (Hsp60) member 1)
- LRPPRC (leucine rich pentatricopeptide repeat containing)
- MGAT4C (MGAT4 family member C)
- HERC4 (HECT and RLD domain containing E3 ubiquitin protein ligase 4)
- TUBA1B (tubulin alpha 1b)
- FXR1 (FMR1 autosomal homolog 1)
- HDAC9 (histone deacetylase 9)
- SLC7A11 (solute carrier family 7 member 11)
- HNRNPA2B1 (heterogeneous nuclear ribonucleoprotein A2/B1)
- CNOT1 (CCR4-NOT transcription complex subunit 1)
- TENM3 (teneurin transmembrane protein 3)
- ADIPOR2 (adiponectin receptor 2)
- SPDYA (speedy/RINGO cell cycle regulator family member A)
- RAB7A (RAB7A, member RAS oncogene family)
- VTI1A (vesicle transport through interaction with t-SNAREs 1A)
- TPI1 (triosephosphate isomerase 1)
- YBX1 (Y-box binding protein 1)
- DENND5A (DENN domain containing 5A)
- PRKDC (protein kinase, DNA-activated, catalytic subunit)
- PABPC1 (poly(A) binding protein cytoplasmic 1)
- FTL (ferritin light chain)
- KMT2E (lysine methyltransferase 2E (inactive))
- GOLGB1 (golgin B1)
- HMGA1 (high mobility group AT-hook 1)
- DKK1 (dickkopf Wnt signaling pathway inhibitor 1)
- BIRC3 (baculoviral IAP repeat containing 3)
- RPL23 (ribosomal protein L23)
- RPS3 (ribosomal protein S3)
- SERTAD2 (SERTA domain containing 2)
- TBCA (tubulin folding cofactor A)
- HNRNPH1 (heterogeneous nuclear ribonucleoprotein H1)
- RPS19 (ribosomal protein S19)
- PFN1 (profilin 1)
- LRRTM4 (leucine rich repeat transmembrane neuronal 4)
- PCDH9 (protocadherin 9)
- LDHA (lactate dehydrogenase A)
- HSPH1 (heat shock protein family H (Hsp110) member 1)
- VDAC1 (voltage dependent anion channel 1)
- BRD2 (bromodomain containing 2)
- LRRC23 (leucine rich repeat containing 23)
- RPS8 (ribosomal protein S8)
- PIK3R3 (phosphoinositide-3-kinase regulatory subunit 3)
- EIF4A2 (eukaryotic translation initiation factor 4A2)
- POTEF (POTE ankyrin domain family member F)
- ARIH1 (ariadne RBR E3 ubiquitin protein ligase 1)
- TBL1XR1 (TBL1X/Y related 1)
- EGR1 (early growth response 1)
- SEC31A (SEC31 homolog A, COPII component)
- STAU1 (staufen double-stranded RNA binding protein 1)
- REV3L (REV3 like, DNA directed polymerase zeta catalytic subunit)
- ARHGAP12 (Rho GTPase activating protein 12)
- AEBP2 (AE binding protein 2)
- MBD5 (methyl-CpG binding domain protein 5)
- NIPBL (NIPBL cohesin loading factor)
- AREG (amphiregulin)
- RPL8 (ribosomal protein L8)
- MORF4L2 (mortality factor 4 like 2)
- TOP2A (DNA topoisomerase II alpha)
- INTS4 (integrator complex subunit 4)
- TAX1BP1 (Tax1 binding protein 1)
- RPL7 (ribosomal protein L7)
- KTN1 (kinectin 1)
- HMGB1 (high mobility group box 1)
- RYK (receptor like tyrosine kinase)
- XRCC5 (X-ray repair cross complementing 5)
- DHX36 (DEAH-box helicase 36)
- MAP3K13 (mitogen-activated protein kinase kinase kinase 13)
- FNDC3B (fibronectin type III domain containing 3B)
- VPS8 (VPS8 subunit of CORVET complex)
- PDIA6 (protein disulfide isomerase family A member 6)
- CTNNA1 (catenin alpha 1)
- HSPB1 (heat shock protein family B (small) member 1)
- RALGAPB (Ral GTPase activating protein non-catalytic subunit beta)
- RAB3GAP1 (RAB3 GTPase activating protein catalytic subunit 1)
- HDLBP (high density lipoprotein binding protein)
- USP15 (ubiquitin specific peptidase 15)
- TEX14 (testis expressed 14, intercellular bridge forming factor)
- EIF1 (eukaryotic translation initiation factor 1)
- RPS13 (ribosomal protein S13)
- UBAP2 (ubiquitin associated protein 2)
- EEF1G (eukaryotic translation elongation factor 1 gamma)
- AP2B1 (adaptor related protein complex 2 subunit beta 1)
- ACTG1 (actin gamma 1)
- LOC102724023 (glutamine amidotransferase class 1 domain containing 3B)
- CNRIP1 (cannabinoid receptor interacting protein 1)
- DSCAM (DS cell adhesion molecule)
- SON (SON DNA and RNA binding protein)
- CCT5 (chaperonin containing TCP1 subunit 5)
- LDHB (lactate dehydrogenase B)
